Organism: Homo sapiens
Source: Harmonizome dataset CMAP Signatures of Differentially Expressed Genes for Small Molecules
Set type: small molecule perturbation
Association: gene-small molecule associations by differential expression of gene following small molecule perturbation
Measurement: gene expression by microarray

Increased expression (98):
- PTPN21 (protein tyrosine phosphatase non-receptor type 21)
- CGA (glycoprotein hormones, alpha polypeptide)
- SUGP1 (SURP and G-patch domain containing 1)
- PSMB1 (proteasome 20S subunit beta 1)
- RIMBP2 (RIMS binding protein 2)
- HSPB6 (heat shock protein family B (small) member 6)
- PDCD2 (programmed cell death 2)
- TRO (trophinin)
- INHBE (inhibin subunit beta E)
- CDON (cell adhesion associated, oncogene regulated)
- CDKN1C (cyclin dependent kinase inhibitor 1C)
- ASTN2 (astrotactin 2)
- ANKZF1 (ankyrin repeat and zinc finger peptidyl tRNA hydrolase 1)
- NUMA1 (nuclear mitotic apparatus protein 1)
- PLK4 (polo like kinase 4)
- H2BC15 (H2B clustered histone 15)
- CSHL1 (chorionic somatomammotropin hormone like 1)
- GLRA3 (glycine receptor alpha 3)
- NPHP4 (nephrocystin 4)
- CDKL1 (cyclin dependent kinase like 1)
- SCGB2A1 (secretoglobin family 2A member 1)
- FGF23 (fibroblast growth factor 23)
- NFRKB (nuclear factor related to kappaB binding protein)
- COL9A3 (collagen type IX alpha 3 chain)
- CSRP3 (cysteine and glycine rich protein 3)
- SEMA4A (semaphorin 4A)
- RASA3 (RAS p21 protein activator 3)
- SLC7A11 (solute carrier family 7 member 11)
- CPAP (centrosome assembly and centriole elongation protein)
- ZNF783 (zinc finger protein 783)
- TMEFF1 (transmembrane protein with EGF like and two follistatin like domains 1)
- GNG4 (G protein subunit gamma 4)
- SLC9A3 (solute carrier family 9 member A3)
- CCP110 (centriolar coiled-coil protein 110)
- VEGFA (vascular endothelial growth factor A)
- APOM (apolipoprotein M)
- CLEC10A (C-type lectin domain containing 10A)
- MSL3 (MSL complex subunit 3)
- TSC22D3 (TSC22 domain family member 3)
- HLA-E (major histocompatibility complex, class I, E)
- ATXN3 (ataxin 3)
- CTDSPL (CTD small phosphatase like)
- HNF1B (HNF1 homeobox B)
- SRD5A3 (steroid 5 alpha-reductase 3)
- FBXO2 (F-box protein 2)
- ATP2B2 (ATPase plasma membrane Ca2+ transporting 2)
- DDIT3 (DNA damage inducible transcript 3)
- TRAPPC9 (trafficking protein particle complex subunit 9)
- DST (dystonin)
- RUNDC3B (RUN domain containing 3B)
- KSR1 (kinase suppressor of ras 1)
- ZSCAN2 (zinc finger and SCAN domain containing 2)
- NUPR1 (nuclear protein 1, transcriptional regulator)
- CHRNA3 (cholinergic receptor nicotinic alpha 3 subunit)
- IL1R2 (interleukin 1 receptor type 2)
- LUZP1 (leucine zipper protein 1)
- SRSF11 (serine and arginine rich splicing factor 11)
- BLTP1 (bridge-like lipid transfer protein family member 1)
- GSPT1 (G1 to S phase transition 1)
- KLHL24 (kelch like family member 24)
- CYP2U1 (cytochrome P450 family 2 subfamily U member 1)
- RNF126P1 (ring finger protein 126 pseudogene 1)
- AKAP9 (A-kinase anchoring protein 9)
- KLK8 (kallikrein related peptidase 8)
- ST3GAL6 (ST3 beta-galactoside alpha-2,3-sialyltransferase 6)
- TMEM212 (transmembrane protein 212)
- ZNF419 (zinc finger protein 419)
- KCTD7 (potassium channel tetramerization domain containing 7)
- PRKD3 (protein kinase D3)
- SYP (synaptophysin)
- MED14 (mediator complex subunit 14)
- ATOSB (atos homolog B)
- LIG3 (DNA ligase 3)
- TRPV6 (transient receptor potential cation channel subfamily V member 6)
- SHFL (shiftless antiviral inhibitor of ribosomal frameshifting)
- ADAM22 (ADAM metallopeptidase domain 22)
- KLHL25 (kelch like family member 25)
- CASP5 (caspase 5)
- AGAP2 (ArfGAP with GTPase domain, ankyrin repeat and PH domain 2)
- HOXD13 (homeobox D13)
- MAP1B (microtubule associated protein 1B)
- TRIO (trio Rho guanine nucleotide exchange factor)
- PCDH12 (protocadherin 12)
- VLDLR (very low density lipoprotein receptor)
- ROCK2 (Rho associated coiled-coil containing protein kinase 2)
- PPFIBP2 (PPFIB scaffold protein 2)
- CYP1B1 (cytochrome P450 family 1 subfamily B member 1)
- ROBO3 (roundabout guidance receptor 3)
- CYP1A1 (cytochrome P450 family 1 subfamily A member 1)
- MAFF (MAF bZIP transcription factor F)
- GID4 (GID complex subunit 4 homolog)
- DDIT4 (DNA damage inducible transcript 4)
- RHOBTB3 (Rho related BTB domain containing 3)
- SLC43A1 (solute carrier family 43 member 1)
- EPOR (erythropoietin receptor)
- WIZ (WIZ zinc finger)
- GPR37L1 (G protein-coupled receptor 37 like 1)
- CD8A (CD8 subunit alpha)

Decreased expression (96):
RBM42 POLR1B ZNF276 PARPBP BBC3 FASTKD5 SOAT1 CHKB BBS10 HIRA CFD EAF2 PGR SLC12A8 ASH1L DSCAM INTS7 TGFB3 DNAJB6 MSL1 CWF19L1 CARD8 FXN MEPCE NR1H3
UTP20 UNKL SPINK4 ZNF721 TGFBRAP1 WDR76 TPCN1 DYNC2I1 PISD GTF2H2B ZNF654 NAG18 FBXW12 PDPK1 ZBED1 CHMP6 DRC8 P2RY6 DKFZP586I1420 TRMU SUV39H2 FAM193A TMEM127 USB1 HTR1E
HSPA2 GUCY1B2 A4GALT CEMIP2 OXTR LRIG2 GDAP1 SYBU FGGY LIN7B LINS1 BMP4 ANKRD10 FLT4 ASPHD1 RHOBTB1 PIM2 SUZ12P1 ABCC4 ROBO1 MAP3K2 PLA2G15 SETD6 SLC17A5 TMEM183A
CTSK FAM30A CEBPA RTL10 SMAD5 ZNF675 OSMR KYAT1 IL17RB CCNO ANKRD36B GHR IKZF5 ALG6 GMEB1 MGAT1 CYP2J2 KCNK15 TRPC4AP UBQLN4 MTHFS

Gene list: 5114445-901
